Silenced gene: FAM118B
Species: Homo sapiens
Database: CM4AI KOLF21J CRISPRi Gene Perturbation Atlas, Harmonizome

Up-regulated genes (238):
NR0B1, ABCC11, PRSS36, NTMT1, AMBP, GOLGA8M, ACSL6, UNC45B, WFDC1, FBXL22, LRRC72, KRTAP13-4, ZNF132, PDIA2, EPHB3, NELL1, YIPF7, CPHXL, MEIG1, PSKH2, BRPF1, PTGES2, UGT1A8, NTSR2, EGFLAM,
XKR9, GDPD3, LEPROT, C19orf12, RBPMS2, SEC24D, GPR35, HPCAL4, GFRA3, LIN37, IGFL4, OVCH1, WDR17, PTCH2, PLA2G4D, PLCD4, ADORA1, SLC5A11, EPN3, SLC16A6, DDIT4, DEFB124, KIRREL1, ADH1A, INCA1,
RASD1, ALX1, C5AR1, SLC17A7, UNC5CL, SLC2A9, USP33, IER5L, DDC, GBX1, SREK1IP1, BTNL9, SPAST, CBLB, ABCB1, SETD1B, MRPL27, AZGP1, MEIOB, SMOC2, TMEM196, LRRC26, MLIP, SERPINB8, TMEM132E,
ARHGAP18, PKHD1L1, BGN, RGPD4, OPTC, HLA-DMB, UPK1B, HID1, SFN, LCN2, SIRT7, CRYBA4, SOAT2, CCDC152, CPA3, EZHIP, AKR1D1, INSL6, SLC39A12, LMX1B, CTAGE4, NICN1, CFAP418, TMPRSS5, C1orf202,
DLL4, MXD4, GATAD2A, MYL9, TMPRSS12, FEZF2, PRDM1, COLEC10, PSORS1C2, CNTN6, PADI4, NDRG1, CFAP100, COL7A1, SLC11A1, SMIM47, TAS2R3, FAT2, SPDYE6, TRMT11, CFB, OTP, THEMIS, PRR15L, ACP6,
ASMT, MATK, MAP6D1, NPM2, HJURP, SNRPF, SHISA3, ITLN2, CHRNA1, PTGER2, RRAGA, CEP295NL, CHRNA6, SMCO2, AIPL1, LRRD1, CEP76, HES7, GSDMA, SYTL3, NUTM2D, CDKL4, ZNF547, TSPO2, SMU1,
NFIC, CASS4, REC114, CNR1, CPLX1, FGF18, OPRM1, MANSC4, MAP6, MVK, SPIRE2, ACTL8, ARHGAP15, ARR3, PRTN3, OR2AT4, MMP21, DIS3L, GAGE10, INHA, CITED1, ADAM29, KLHL35, SSTR3, POTEF,
NIF3L1, SERPINB11, RRH, PRM1, BMP2, MYH6, ZNF136, IRX3, SPINT2, C22orf15, IFT52, TMEM128, CFHR3, LATS1, TMEM33, CMTM2, ZFP3, LRCOL1, GJC2, TLDC2, TM4SF5, CXCR4, OTUB1, L2HGDH, BNIPL,
FMOD, ABCA9, TRIM68, ACTL10, ZBTB2, THBD, ATP6V1G2, SPNS2, MFAP4, MRPL21, SPINK2, DCAF1, DCAF12L2, SLC22A8, CTRL, SP140, IL33, GIT2, SH2B3, HACD4, ZNF280B, SLC46A2, KLHDC1, SLC16A11, DNAH8,
DZANK1, SOX30, LRRC32, CTSF, COPS5, TTLL10, NEFH, MBOAT4, C2CD2L, PLEKHG7, NIM1K, NCKAP1, LY6H
